# BRD-K51313569_palbociclib_BT20_24_h_0.04_um

Organism: Homo sapiens
Source: Harmonizome dataset LINCS L1000 CMAP Signatures of Differentially Expressed Genes for Small Molecules
Set type: small molecule perturbation
Association: gene-small molecule associations by differential expression of gene following small molecule perturbation
Measurement: gene expression by L1000 assay

Increased expression (46):
TSC22D3 SLC30A1 PON3 ME1 TSPAN6 C3 FXYD3 FGG IRF6 BCL6 PTGER4 MERTK TRIB2 NEBL DUSP10 ALDH3A2 CYP4B1 LTF TSPAN13 QPCT CLU GLRX MVP SELENBP1 ALOX5AP
NAMPT DLK1 CFB VAV3 GSTA4 YPEL5 TNFSF10 CES1 GCLC HMOX1 RPS4Y1 GATA3 ME2 1060P11.3 PLPP3 GSAP NARS1 ACAA1 LTBP1 MAP7 AGR2

Decreased expression (63):
ADGRG6, ANXA1, ASPM, AURKA, AURKB, BIRC5, C14orf132, CAB39, CAV1, CCNA2, CCNF, CDCA3, CDK1, CEMIP, CENPA, CENPF, CEP55, COL6A2, CPE, CXCL14, DEK, DERA, FHL1, FOXM1, H2AZ2,
H4C3, HLA-DQA1, HLA-DQB1, HMGB2, IGFBP5, IGHM, IGKV1-5, IGKV4-1, KIF14, KIF18B, KIF20A, LOXL2, MATN2, MELK, MRPL19, MYBL1, MYBL2, NCAPG, NDC80, NIBAN1, NMU, OSBPL8, PLK1, PSRC1, PTMA,
RFC5, RRM1, RRM2, SDC2, SPDL1, TMF1, TMSB15A, TOP2A, TPX2, TUBB2A, TYMS, UBE2C, ZEB1
